Organism: Homo sapiens
Source: Enrichr library LINCS L1000 Chem Pert
Set type: genes differentially expressed after treatment with a drug or compound
Resource: https://clue.io/

Up-regulated or higher (81):
- DLD (dihydrolipoamide dehydrogenase)
- ACSL3 (acyl-CoA synthetase long chain family member 3)
- POLG2 (DNA polymerase gamma 2, accessory subunit)
- DACH1 (dachshund family transcription factor 1)
- GATM (glycine amidinotransferase)
- TSPYL4 (TSPY like 4)
- SKIC2 (SKI2 subunit of superkiller complex)
- KBTBD11 (kelch repeat and BTB domain containing 11)
- TSPAN13 (tetraspanin 13)
- COMP (cartilage oligomeric matrix protein)
- RETREG1 (reticulophagy regulator 1)
- GATA3 (GATA binding protein 3)
- TMEM45A (transmembrane protein 45A)
- ANO10 (anoctamin 10)
- HBB (hemoglobin subunit beta)
- GNAI1 (G protein subunit alpha i1)
- FAM117A (family with sequence similarity 117 member A)
- H2AC6 (H2A clustered histone 6)
- TPP1 (tripeptidyl peptidase 1)
- MYO6 (myosin VI)
- PLIN2 (perilipin 2)
- DUSP10 (dual specificity phosphatase 10)
- RRS1 (regulator of ribosome synthesis 1)
- TKTL1 (transketolase like 1)
- TUBB2B (tubulin beta 2B class IIb)
- DNAJB1 (DnaJ heat shock protein family (Hsp40) member B1)
- TPD52 (tumor protein D52)
- SCG2 (secretogranin II)
- INSIG1 (insulin induced gene 1)
- CARMIL1 (capping protein regulator and myosin 1 linker 1)
- GAL (galanin and GMAP prepropeptide)
- TSPAN7 (tetraspanin 7)
- NPC1 (NPC intracellular cholesterol transporter 1)
- S100P (S100 calcium binding protein P)
- HOXC10 (homeobox C10)
- LIPA (lipase A, lysosomal acid type)
- LACTB2 (lactamase beta 2)
- ISCU (iron-sulfur cluster assembly enzyme)
- TUBB2A (tubulin beta 2A class IIa)
- HMGCS1 (3-hydroxy-3-methylglutaryl-CoA synthase 1)
- VAT1 (vesicle amine transport 1)
- AAMDC (adipogenesis associated Mth938 domain containing)
- LGMN (legumain)
- MGST3 (microsomal glutathione S-transferase 3)
- SST (somatostatin)
- H1-2 (H1.2 linker histone, cluster member)
- MAP7 (microtubule associated protein 7)
- ACLY (ATP citrate lyase)
- MYO1B (myosin IB)
- CPM (carboxypeptidase M)
- MAP4 (microtubule associated protein 4)
- SLC6A8 (solute carrier family 6 member 8)
- H4C8 (H4 clustered histone 8)
- UBE2N (ubiquitin conjugating enzyme E2 N)
- SH3BGRL3 (SH3 domain binding glutamate rich protein like 3)
- FKBP1B (FKBP prolyl isomerase 1B)
- FXYD2 (FXYD domain containing ion transport regulator 2)
- HSPA1A (heat shock protein family A (Hsp70) member 1A)
- PLA2G15 (phospholipase A2 group XV)
- ALDOC (aldolase, fructose-bisphosphate C)
- CAB39 (calcium binding protein 39)
- FADS1 (fatty acid desaturase 1)
- CACNA2D2 (calcium voltage-gated channel auxiliary subunit alpha2delta 2)
- HSPA6 (heat shock protein family A (Hsp70) member 6)
- WIPI1 (WD repeat domain, phosphoinositide interacting 1)
- OGDHL (oxoglutarate dehydrogenase L)
- RAD9A (RAD9 checkpoint clamp component A)
- PRKCH (protein kinase C eta)
- ALDOA (aldolase, fructose-bisphosphate A)
- IFI6 (interferon alpha inducible protein 6)
- CDKN1A (cyclin dependent kinase inhibitor 1A)
- H3C10 (H3 clustered histone 10)
- QPCT (glutaminyl-peptide cyclotransferase)
- TOX (thymocyte selection associated high mobility group box)
- ATF3 (activating transcription factor 3)
- SULT1C2 (sulfotransferase family 1C member 2)
- XIST (X inactive specific transcript)
- PECR (peroxisomal trans-2-enoyl-CoA reductase)
- SEPHS2 (selenophosphate synthetase 2)
- UCHL1 (ubiquitin C-terminal hydrolase L1)
- JARID2 (jumonji and AT-rich interaction domain containing 2)

Down-regulated or lower (87):
- OPN3 (opsin 3)
- IGL (immunoglobulin lambda locus)
- PLK1 (polo like kinase 1)
- DNAJC9 (DnaJ heat shock protein family (Hsp40) member C9)
- DCK (deoxycytidine kinase)
- PDGFC (platelet derived growth factor C)
- ANXA3 (annexin A3)
- IGKV1-5 (immunoglobulin kappa variable 1-5)
- SERPINA1 (serpin family A member 1)
- RAB25 (RAB25, member RAS oncogene family)
- HMGB2 (high mobility group box 2)
- NSD2 (nuclear receptor binding SET domain protein 2)
- LOC728855
- ANXA1 (annexin A1)
- IGHM (immunoglobulin heavy constant mu)
- CX3CR1 (C-X3-C motif chemokine receptor 1)
- ZWINT (ZW10 interacting kinetochore protein)
- BIRC5 (baculoviral IAP repeat containing 5)
- ASPM (assembly factor for spindle microtubules)
- MYOF (myoferlin)
- PRC1 (protein regulator of cytokinesis 1)
- APOBEC3B (apolipoprotein B mRNA editing enzyme catalytic subunit 3B)
- DEK (DEK proto-oncogene)
- AKR1C2 (aldo-keto reductase family 1 member C2)
- IGLV2-23 (immunoglobulin lambda variable 2-23)
- SMC4 (structural maintenance of chromosomes 4)
- MAPK13 (mitogen-activated protein kinase 13)
- COL5A2 (collagen type V alpha 2 chain)
- FMO2 (flavin containing dimethylaniline monoxygenase 2)
- GABBR2 (gamma-aminobutyric acid type B receptor subunit 2)
- NUCKS1 (nuclear casein kinase and cyclin dependent kinase substrate 1)
- PDGFRA (platelet derived growth factor receptor alpha)
- PCLAF (PCNA clamp associated factor)
- IGHD (immunoglobulin heavy constant delta)
- SPARCL1 (SPARC like 1)
- MCM5 (minichromosome maintenance complex component 5)
- CKS1B (CDC28 protein kinase regulatory subunit 1B)
- TCL1A (TCL1 family AKT coactivator A)
- YKT6 (YKT6 vesicular SNARE protein)
- CLU (clusterin)
- LPGAT1 (lysophosphatidylglycerol acyltransferase 1)
- TPM1 (tropomyosin 1)
- PIGB (phosphatidylinositol glycan anchor biosynthesis class B)
- IGFBP7 (insulin like growth factor binding protein 7)
- TFF3 (trefoil factor 3)
- CCNA2 (cyclin A2)
- MAFF (MAF bZIP transcription factor F)
- PTPRE (protein tyrosine phosphatase receptor type E)
- CCNB2 (cyclin B2)
- USP1 (ubiquitin specific peptidase 1)
- IFI16 (interferon gamma inducible protein 16)
- JCHAIN (joining chain of multimeric IgA and IgM)
- SOX17 (SRY-box transcription factor 17)
- SEMA3C (semaphorin 3C)
- KLK11 (kallikrein related peptidase 11)
- LMNB1 (lamin B1)
- TOP2A (DNA topoisomerase II alpha)
- CELF2 (CUGBP Elav-like family member 2)
- SERPINA3 (serpin family A member 3)
- AZGP1 (alpha-2-glycoprotein 1, zinc-binding)
- GZMB (granzyme B)
- XBP1 (X-box binding protein 1)
- AUTS2 (activator of transcription and developmental regulator AUTS2)
- NFIB (nuclear factor I B)
- TP53I3 (tumor protein p53 inducible protein 3)
- HSPD1 (heat shock protein family D (Hsp60) member 1)
- EIF5 (eukaryotic translation initiation factor 5)
- COL4A2 (collagen type IV alpha 2 chain)
- TFPI (tissue factor pathway inhibitor)
- MICAL2 (microtubule associated monooxygenase, calponin and LIM domain containing 2)
- FOSL1 (FOS like 1, AP-1 transcription factor subunit)
- PGM1 (phosphoglucomutase 1)
- HLA-DQB1 (major histocompatibility complex, class II, DQ beta 1)
- SUV39H1 (SUV39H1 histone lysine methyltransferase)
- TP53 (tumor protein p53)
- IGLJ3 (immunoglobulin lambda joining 3)
- IGFBP4 (insulin like growth factor binding protein 4)
- F3 (coagulation factor III, tissue factor)
- EHF (ETS homologous factor)
- NFKBIA (NFKB inhibitor alpha)
- ESR1 (estrogen receptor 1)
- PDLIM1 (PDZ and LIM domain 1)
- BDH1 (3-hydroxybutyrate dehydrogenase 1)
- NUP85 (nucleoporin 85)
- EGFR (epidermal growth factor receptor)
- TPBG (trophoblast glycoprotein)
- ZFP36L1 (ZFP36 like 1 zinc finger CCCH-type)

Gene list: LJP008 HCC515 24H-pracinostat-10
